# BRD-K28057105

Organism: Homo sapiens
Source: Harmonizome dataset LINCS L1000 CMAP Chemical Perturbation Consensus Signatures
Set type: small molecule perturbation
Association: gene-small molecule associations by differential expression of gene following small molecule perturbation
Measurement: gene expression by L1000 assay

Increased expression (282):
EXT1, SV2B, PDS5B, SLC6A1, PPFIA2, HSP90B2P, CAPN10, SIM2, DCT, SEC24B, GLOD4, COL6A3, SLC16A6, STK25, ITGB5, SCN2A, SLC11A1, KIF5C, CCR1, CD1D, MAFB, NSUN5, TPD52, EFHD1, ANKRD36,
OPLAH, CBFA2T2, GABRA4, INHBA, ERBB4, GABRP, HIP1R, VTCN1, PTPRT, SUPV3L1, SLC12A5, RBFOX2, ACTR3B, SPANXD, CYP2D7, RFPL2, DNAL4, TECTA, HABP2, PRR15L, N4BP2L2, CD14, TMCO6, CYP4F11, MGMT,
THAP4, RIC3, LDB3, SYNGR1, BMPR2, TTLL4, PCDH7, CACNA1A, RAB26, ABCC8, TKTL1, API5, CD4, TBC1D9, RIPK4, SUN1, USP3, GNG3, IFT88, MAT1A, SERPINB2, CSTA, SDCBP, PPP2R3B, CASP1,
TTN, PRKG2, E4F1, PPP1R17, NR1I3, MTMR6, LPP, ANGPTL3, ITGB1, GADD45A, NAXD, ITGA8, KRT15, EPHB4, FXYD3, FOXF2, ADAM20, CBS, PTPRK, TBC1D1, SLC7A7, SH3BP4, SRD5A1, SLC30A4, ARNT2,
IFNA21, TYMP, PLXNB2, NAMPT, MUS81, SFMBT1, DLG2, CYP2E1, PON1, TTLL1, PDLIM5, GABRA2, HRK, FAM76A, FTCD, FOLH1B, GHRH, LRTM1, DCLK1, GRM5, KCNMB1, GM2A, MB, ACTG2, SNRPD3,
MYOC, AAK1, GABRA1, GNG13, IER5, APBA2, CFAP69, LYPD3, TMEM158, HAO1, NEK3, PMEL, ZGPAT, ARFIP1, GPR37, HPX, ADARB1, EPHX2, ALDH1L1, KATNIP, H1-4, SLCO1B1, LAD1, ASGR1, CBR1,
ZDHHC8BP, DDX18, AEBP1, APBB3, MGST2, PAGE4, KRT81, EPHB6, NEIL1, GABRB1, PLG, KIAA0319, ERBIN, FPR2, SUPT20H, SERHL2, PROP1, DSG2, KLKB1, FOXI1, GJA5, GRIN1, SLC2A10, GPR63, DGKB,
INTS1, FAM184A, MYBPC1, IRF6, SH3TC1, XAF1, WNT5B, ENO3, MLANA, CYP26A1, ARHGEF9, NBL1, GPSM3, TPM1, KCNA3, AMT, SERPINB5, HPCAL4, LENEP, RFC3, PIK3C2G, CCP110, ITIH1, KMO, DNAAF1,
FZD3, NXPH3, TNFSF8, GAPDHS, BRINP1, PILRA, CSF3R, RUBCNL, ATXN10, PGAP4, CYP27A1, LILRA1, TFAP2A, SLC17A7, FGF14, SPON2, CAMKV, PDLIM3, CHN2, PRODH, VNN2, CEP72, TRPM1, TPRA1, MTMR11,
GRK3, NAGK, C8A, TUG1, PTPRF, ESRRG, GPR31, SEMA3E, RYR3, TNFRSF21, HK3, EREG, CEP55, ARHGEF26, CXCR5, SDC1, SLC34A1, BMERB1, STX1A, ZAP70, COL1A2, CAMK2B, MEGF6, DISC1, CD300C,
RBFOX1, TBC1D8, AZGP1, DSP, RAD54L2, FAHD2A, ITIH4, PARN, KIF1A, NELL1, GABBR1, TAF1C, SPMAP2, PIK3R5, PICALM, BAIAP2, PRR14L, CD163, ATP2B2, CASQ2, STK38L, GNMT, CELSR1, PPP1R7, PLEKHO1,
NUAK1, EIF3H, PDXDC1, PACSIN2, DLX4, S100A8, LINC01278

Decreased expression (280):
IL3RA, MAP1LC3C, MAPK13, LAMA3, TBXA2R, CCL2, BAG5, PLCXD1, ZNF197, EBF2, POLH, CCDC28B, SIK2, KCNK10, DDOST, TBC1D2B, RBM17, PPP2R2B, TPH1, IL21R, GP5, MAP2K5, PLTP, CRYGB, NYX,
SART3, BATF3, DAD1, WDR48, PNMT, TRH, PSMD7, BDKRB1, CD177, CCL22, TSFM, CCL13, DOK4, GLRX5, LAMA2, STAP2, CDCA4, TSLIG3A, OPA3, MEOX2, KRT3, ALDH18A1, EIF2B2, ZNF639, SLC2A1,
PIH1D1, DSPP, STIP1, ADRA2A, ANOS1, TTC23, PCYOX1, LYRM1, PTBP1, SYNCRIP, TAS2R9, DEFB4A, NMB, NUDT21, ZC3H14, ALDH7A1, GATC, ATP6V0A2, P2RY14, POLR2C, ZSCAN5A, MYL7, INKA2, OR3A2, NOX5,
DRAM1, DIRAS3, ARL2, PAPPA, SLC7A6, PTPRS, HUNK, HEG1, VTI1B, YY1, MTHFD1, SERPINB13, TP53TG5, DONSON, SFPQ, SHB, SEMA3G, WDR76, VPS4A, CLIC2, PLS1, CHRNA10, CAPN7, POP5, CFAP70,
REM1, SYNE3, ANO10, DDX52, CH25H, FABP2, PHTF1, CYP2W1, FTO, MS4A12, ZNF493, MARCHF3, CDKAL1, ACAD10, AVIL, DCLRE1B, AKIRIN1, DLST, MAPKAP1, GPR153, ERG28, SIAH1, ANKRD53, CCDC71, NOCT,
MATN2, B9D2, PPM1D, POGLUT1, FBXO22, EIF5, AIFM1, ANKFY1, GJA4, DENND2D, DAB2, CEP43, HDAC4, MCUR1, PMP2, IKZF4, ECI2, EXD3, MBIP, PJA1, LSM2, RGL1, SCAMP2, ACSL5, LRRC36,
HOXB3, TIE1, MTR, ATF7IP2, PEX3, SDF2, DENND5A, NPR1, SLC30A10, TLK2, ASCL1, CX3CL1, NHERF1, ADCYAP1R1, PHLPP2, WFDC8, MMP28, AQP8, FLT3, CDYL, FAM32A, UNC119B, EXOC2, WWTR1, PLA2G1B,
ZG16, PLAGL2, EMD, POU3F4, CDK12, TBC1D8B, CHD9, ITIH5, RFTN1, GDPD2, GAP43, SNRPB, LEP, ZBED2, KXD1, NEU2, EXOSC1, TSPAN3, KITLG, SH3PXD2A, VBP1, ARL2BP, PLCD1, ZBTB38, HRH2,
RPLP0, LAMC2, TXK, GPI, CLN8, IL36G, TRMT61A, GPR4, PEBP1, GPX3, CTTN, ATP5MC2, LPCAT3, CPSF6, CLCN5, RPS6KA3, VPS13D, TNXB, CD34, AKT1, WAS, HEATR3, METTL2B, BRINP2, SPAG7,
TUBGCP4, HK2, VKORC1, PDPN, STK17A, GINS3, IL36RN, SOX2, DSC2, ACIN1, SEC61A2, PRDX6, PRMT5, TFG, RPL28, BPNT1, TNIP2, IL18R1, RPS6KA1, ATP2B4, RIC8B, NKX2-1, DBH, ECHDC1, PAFAH1B2,
MBD5, ETV3, XIAP, LIMA1, TGM1, EPS8, HARS1, INSL5, PDCD2, NSD2, POLA1, KLHL27, EFNB1, CEP295, PKNOX1, RHD, CENPI, MTCH1, SMIM2, UBE2NL, U2AF2, STXBP2, CLDN1, TMED2, GPR32,
ACLY, CIITA, MOB1A, RNLS, TNS1
